Organism: Homo sapiens
Source: Enrichr library RNAseq Automatic GEO Signatures Human
Set type: genes differentially expressed between conditions of a GEO RNA-seq study

Up-regulated or higher (250):
PLCG2, LRATD1, EFNB2, METRNL, STXBP5, POLR2K, UNC5C, COQ8A, ZSCAN2, MBP, ATP5MK, CMTM6, PPP2R2C, UGT2B15, PCGF5, DBN1, EGFR, AQP3, CDH6, RPL29, HAX1, ROBO1, NDUFB7, RPL22L1, TPT1,
CYB5R1, PTCH2, PUF60, RHOBTB1, LYPLA1, PTPRG, VPS72, ITPRID2, NECTIN3, GRINA, SEMA3D, RPL30, GCSH, PFDN4, LGR4, TTI2, NRBP2, ST3GAL1, CBLN2, TAF1D, RPS29, RPS15A, HOXB9, EEF1A2, ATP2B4,
CLDN7, CRBN, POLE4, ATP12A, EPHA3, TMEM43, RPL26, IP6K2, UQCRB, SCRIB, TMPRSS2, EPPK1, ARHGAP20, SDK1, PTGS2, TTC39C, THBS1, CRYBG3, GPM6A, SNTG1, ERLIN2, PTP4A1, REG4, CLCN2, ENSA,
MRPL12, COL5A2, MRPL32, ATP5MJ, POR, ATP1A1, PHLDB2, DPM3, EBF2, SLC12A8, CPE, CPNE3, CNIH4, SUMF1, MAGEA2, RPL15, COMMD10, PLD6, MRPL36, SESN3, UBE2E1, SPOCK2, RPS21, RPL34, TNFRSF21,
CCDC134, DGAT2, ZNF124, DTX4, RPL35, CNBD1, RYR2, PLOD2, ACSM3, RIOK3, TMEM45B, CSKMT, GRIA2, NEU1, RB1CC1, EIF4A1, CBLN4, OCLN, LAD1, ELOC, TRNT1, RPS17, EEF1D, SF3B6, IL6R,
PHB2, CHPF2, DDC, NCSTN, ADD3, PLXNA2, PPFIA2, ZNF354B, ADGRL3, PLOD3, MRPL15, COX7C, HOXB6, SMCO4, CNTN4, RIMBP3C, PTK2, ZNF217, LAMA3, RPS10, MICA, GLRX5, ITM2B, RETREG1, B3GALNT1,
SACK1A, CAPN7, FASTKD4, TAF7, EIF4A2, TMEM115, KANK1, AHNAK2, TUBB6, MMP16, RPN1, EXOSC4, RPL35A, CHMP5, COX7A2L, TXNDC5, NDUFB9, RND3, PPP2R2A, ABHD2, DSG2, COLEC12, RPS27, RAB2A, ANKRD29,
COL6A1, KIF1C, PAM16, PLXNA1, ASAP1, VAMP8, VAV3, MAT1A, TAF3, UBP1, TMEM200B, DEGS1, WDR74, MRPS33, LHFPL4, BSG, ATP5ME, CHST2, PRNP, RPL9, CYC1, SI, MME, NRCAM, IFFO2,
NUDT4, DNAJC19, SMIM19, SCAND2P, CDH7, RPL9P8, IMPACT, RHOD, MAL2, MTDH, BASP1, TMEM68, ELF3, BMP6, TMED4, CDH17, MAPK8IP3, B3GNT2, PCDH19, MT-ND3, CROT, SYT4, HTRA1, CHMP1B, GATA3,
TMEM107, CTSF, NDRG1, ST6GAL1, BOLA1, CTSB, PFN2, XBP1, FAM111A, CAMK2B, PPP2R5A, PPP1R1C, RBIS, RPL39, PCDHB11, APH1A, HIGD1A, FLCN, C18orf32, CACNA1D, APP, TRHDE, SDF4, RXRA, CYP1B1

Down-regulated or lower (250):
ABCD3, AC010970.2, ACADL, ACADM, ADAM22, ADGRV1, AGO1, AHNAK, AKAP6, ALB, AMER3, ANG, ANLN, ANO5, APAF1, APLP1, ARFGEF3, ARHGAP29, ARHGAP6, ARL4A, ASPM, ATL1, AVPR1A, BEX1, BLVRA,
BRWD3, BTRC, CADM2, CADPS2, CALM1, CAMK4, CAPS2, CAST, CCDC88A, CDK14, CDK6, CENPO, CEP126, CEP55, CEP97, CHD1, CHRNA2, CKAP2L, CKMT1B, CLMN, CNOT1, COL14A1, COL8A1, CRIP2, CRYBG1,
CSRP2, DDIT4, DDIT4L, DDX53, DHRS2, DMXL1, DOCK8, DPY19L1, DPYD, DPYSL3, DYNC2H1, ECI2, EEIG2, EFHC1, EHF, ELAPOR1, ELAPOR2, ELL2, ELOVL6, ELP1, ENC1, EPHA7, ERBB4, ETV1, EZH2,
FAM111B, FAM13A, FAR2, FAT1, FOXRED1, FSIP2, FUT8, GABRA1, GABRB2, GALNT10, GALNT7, GCLC, GLO1, GNG12, GPX8, GUCD1, H2AC18, H2AC6, H2AC7, H2AC8, H2BC26, H2BC8, H3C11, H4C1, H4C14,
H4C2, H4C5, H4C8, HEBP2, HECTD2, HELLS, HK1, HLA-C, HMGB2, HSD17B4, ID1, ID2, ID3, IFT57, INPP5J, IRX3, IRX5, ITGA1, KANSL1L, KBTBD2, KCNMA1, KHDRBS2, KIF11, KIF13B, KIF14,
KLF9, KNL1, KRAS, LDHB, LGALS1, LIMCH1, LPAR3, LRRC8A, LTA4H, LUZP2, MAP2, MAP9, MAPRE2, MBNL2, MKI67, MTUS1, MYCBP2, NAT1, NBEA, NCAPG, NEDD1, NELL2, NES, NHSL1, NMB,
NMNAT2, NPR3, NQO1, NRSN1, NRXN1, OGFRL1, OSBPL3, OXCT1, PAPSS1, PBX1, PCDH11X, PCDH7, PCLO, PEG10, PERP, PEX5L, PIK3R3, PLA2G7, POGLUT3, POLR2A, PRKAA2, PRKD3, PRKG1, PROS1, PRRG4,
PRUNE2, PSD3, PTPN13, PTPRB, PTTG1, RAB27B, RAB3C, RASEF, RCAN3, RECQL, RIMS1, RNF185, S100A10, SAP30, SCD, SCIN, SEC24D, SELENOM, SH3BGRL, SKAP2, SKP2, SLC10A7, SLC18B1, SLC2A12, SLC3A2,
SLC43A3, SLC6A15, SLC7A5, SLC7A8, SLFN11, SMARCA2, SMPD3, SOX9, SPINK1, SPTLC2, SRRM4, ST8SIA4, STARD4, STAT6, STXBP4, SYT5, TAF9B, TAGLN2, TEAD1, TEX15, TFPI, TMBIM1, TMEM170B, TMEM237, TMOD2,
TMSB10, TMT1A, TOP2A, TRGC1, TRIM36, TRPS1, TSC22D3, TTF2, TTK, TUBA1A, TUBB2B, TXLNGY, UNC13A, UNC13B, VIM, VPS13A, WDR17, WDR35, WDR72, YAP1, ZBTB20, ZNF512, ZNF789, ZNG1A, ZWILCH

Set: Sensitizes Damaging Double-Strand Break GSE84610 2
Study: GSE84610
